Screen: Cell-essential genes in U-937
Species: Homo sapiens
Database: BioGRID ORCS
Description: authors used a cut-off of FDR<= 10% to determine significance
Cells: U-937 (Lymphoma Cell Line)
Setup: Timecourse, 14 Days
Phenotype: cell proliferation
Library: Bassik Human CRISPR Knockout Library (CRISPRn, knockout, Cas9)
Format: Pool, negative selection
Genes scored: 20533
Analysis: CasTLE
Study: Morgens DW (2017), PMID 28474669

Hits (2259):
AC007216.2, AC002472.1, AC005082.1, PHB1, POLR2L, RP11-487E13.1, AC004824.2, NUTF2, AC011997.1, JAK3, AARS1, WDR1, RPL11, RPS29, PSMA5, PSMC6, AC004017.1, CDK6, GAPDH, CSE1L, AP001024.2, RP11-1102P16.1, EEF1A1, PGP, RPS28,
PCNA, SLC7A1, HK2, BIRC5, AL162431.1, TSEN54, SOD1, SPC24, CH17-132F21.1, AL365202.1, PTPN11, SS18L2, CCT8, RPS8, COA5, TCP1, FKSG49, BUB3, CAD, USO1, AC002451.1, RPL31, AC073657.1, PWP2, NDUFA1,
RACK1, ATP6V0A2, NECTIN4-AS1, RPL17, TUFM, SNU13, ACTR2, SARS1, AP003041.2, NARS1, HSPA5, CTD-2545M3.6, NDUFV1, MTHFD2, AHCYL1, PRPF19, EIF1, TRAPPC1, RPL12, TUBB, PPP4C, HMBS, MYC, HSD17B10, PSMA3,
HSPE1, RPS12, GTPBP4, NOP58, RPTOR, PHF5A, SEPSECS, RPL37, ALG2, NANS, RP11-399J13.3, DHFR, RPS3A, PSMA7, HYOU1, SLC2A1, RUVBL2, GNE, TONSL, PHB2, ENO1, DNAJC11, ACTR1A, TERF2, TOMM20,
UBE2D3, RPL7, GOT2, RCL1, PGK1, TBL3, RP11-322L20.1, CDC16, UBE2G2, MRPS21, NUF2, CCT4, MVD, RPL8, KIF23, DDX49, CCT5, IMP4, RPS16, GRB2, ATP5F1B, RSL24D1, SNRNP70, EIF1AX, RPS4X,
PTPMT1, CYCS, KPNB1, ADSL, SF3A3, VARS1, AC073333.1, CDK1, PTCD3, DNM2, SF3B4, THAP12, FKSG62, UBL5, FDXR, VCP, RPS19, PKM, SUMO2, MOCS3, HSPA9, SNRPD1, AC026369.1, PSMD2, POLR2C,
IL2RG, AURKB, HAUS3, CDC27, DDX10, AHCY, THOC1, VPS25, USP14, SUPV3L1, NME6, CDIPT, RPL18, MAK16, BAP1, PES1, RPE, CCT3, HDAC3, SUCLG1, DHDDS, DTYMK, SHMT2, ACTL6A, NDUFA10,
ATP6V0D1, ELOC, IARS1, PGD, HNRNPK, RPS13, METAP1, RUVBL1, PRPF31, RPLP1, ATP2A2, METTL1, YBEY, SMU1, EIF3I, DMAC2, ATP5PD, ADSS2, MRPL53, COA7, NDUFB10, XRCC5, PSMA1, EIF3A, POLR2E,
NDUFS7, RP11-127H5.1, ITPK1, NDUFS5, UBE2I, TRAPPC4, RABGGTB, POC1A, MCEMP1, HAUS5, SNRNP25, SNRPD3, VPS45, ATP6V1F, NDUFS1, HEMK2, ABCE1, TPI1, MTOR, CPSF3, WDR18, RPL35A, SNRNP200, AL162389.1, TARDBP,
RAN, GALE, EARS2, DPH3, CDC20, INTS3, YKT6, PSMA4, RPL36, RPL6, PPAT, PFAS, AC009060.1, SMC2, EEF2, DMAP1, TYMS, POLR2A, VPS35, RPP30, DDX52, LAS1L, PSMD13, ATP5ME, BRIX1,
XRCC6, CFLAR, MRPS27, COPB1, WDR24, RPL23, TIMM10, SF3A2, SLC25A26, KARS1, UROS, SARS2, AC010877.1, ROMO1, AC008686.1, NPM1, CCND3, COPS8, PI4KA, PPP6C, PSMB3, ETF1, UQCR10, CHEK1, ESPL1,
SDHA, CTPS1, POLA2, GCSH, GGPS1, CTCF, ANAPC4, RHOA, GPN2, UBA52, SLC7A5, U2AF2, DNAJA3, KDSR, FEN1, SLC5A3, DUT, RPS11, CCT2, PSMA2, FASN, ATP5F1D, CDAN1, URM1, TFDP1,
AC004076.7, MAGOH, PAICS, RPL34, MARS1, FXN, IMPDH2, MCM7, CKS1B, NDUFAF3, GINS2, HMGCS1, MNAT1, ATP6V1B2, RPL32, USP5, RPL18A, IPPK, GTPBP10, MCM3, PSMC5, RPS27A, DPF2, WARS1, PDCD11,
NFS1, SOS1, HNRNPH1, GSS, DDX39B, PELP1, HSPA8, CDC23, MAT2A, KM-PA-2, MLST8, PPA1, POLR2H, FAU, MRPS25, HNRNPU, EIF3B, MIS12, CTD-2545G14.7, KIF11, AC090673.2, AASDHPPT, INTS11, SMARCC1, THOC5,
COPS5, PTPA, NEDD8, PSMD12, CHERP, ALDOA, RPL15, CCT6A, POLR1A, DNM1L, DHX9, LSM7, URB2, ACTR10, RP11-849F2.7, RAD51D, NDUFS8, ATP6V0B, TUBG1, PKMYT1, LINC00999, GNB1, LDLRAP1, ATP5F1A, DTL,
DHPS, MECR, GTPBP6, PPOX, SON, NLE1, EPC2, YARS1, POLR2B, RP11-944C7.1, GMPPB, PFN1, MCM5, PSMB1, ERH, CTD-2117L12.1, UBA5, CDC37, PPP1R10, USP39, AL590867.1, ATP6V1A, UBA1, WARS2, SMC4,
CKAP5, SCYL1, ZNHIT2, SYMPK, ACLY, SRP54, TRMU, DMAC1, SMNDC1, EIF2B5, UBA2, XRCC3, DDX5, LIAS, HSCB, TAF2, SMARCB1, SNRPF, CDC5L, WDR82, NDE1, MRPL18, CIAO1, CPSF4, TOPBP1,
TOE1, AL138847.1, VPS29, TXNL4A, SF3B3, TAMM41, GFER, CCT7, FARSB, NUP155, COX7C, NDUFA2, HUS1, SUPT16H, CMAS, HCFC1, MRPS34, CTD-2410N18.5, ATIC, WBP11, TSG101, NDUFB7, MRPL43, HECTD1, PLK4,
PCBP1, COASY, SF3B2, PRPF4, GEMIN5, EXOSC2, RRM1, IBA57, PLK1, TMSB15B, CDC45, POLR1B, CDC7, PSMC1, RNGTT, TAFAZZIN, PABPC1, ARCN1, DUX4L5, PUS1, OGDH, OSGEP, UBE2S, FNTB, HARS2,
TUBD1, TMEM147, PGM3, YARS2, ECHS1, METAP2, POLE, TBCD, AC009977.1, KIF18A, CTDP1, OSBP, PREB, AC104472.1, PUF60, DOHH, RPLP0, RFC2, ARHGAP45, NSF, LSM3, VMA22, MCM6, NRBP1, NDUFB9,
EIF2B4, RPS10, ELP6, BANF1, NAA10, TARS2, PMPCB, SMC1A, RP11-1085N6.3, ELP3, MAPKAP1, IPMK, CDC123, SPCS3, UFC1, GFM1, RFC5, PAFAH1B1, TWNK, ATP6V1G1, DYNC1H1, PPP1R12A, CIAO3, MVK, RPL3,
PTBP1, POLR3A, TSR1, MAD2L1, CDIN1, UBE2K, TRAPPC3, ATG9A, WDR74, RPL35, SDHB, SYVN1, RAD51, AP2B1, AL031663.1, DDX56, WDR3, RPL9, RPS26, RPIA, SEC13, H2BC4, WDR48, UROD, POLR3C,
NUDT21, LSM2, DHX37, CFAP298, TRAIP, ELP1, MRPL13, HSPA14, RPS18, SMG7, SF3B6, TDP2, GNB1L, COPS2, HARS1, PPIL2, ANAPC11, DARS1, SRSF3, NCAPG2, CAND1, MARCHF5, SPC25, INCENP, CARS2,
PPIL4, TAF1A, AP001024.1, POLR2D, PPCDC, DHODH, AAMP, ELOB, EIF2B2, TBCB, PPP1CB, CENPE, NDUFB6, COX7B, MRPS35, SETD1A, ORC6, HNRNPF, OGT, INTS9, MRPS33, DNA2, YJU2, AL353608.1, DOLPP1,
ATPAF2, GPI, MRPL57, RAD9A, SNRPG, PGAM1, MIPEP, RPL10A, ATP1B3, SRBD1, DAD1, RPS23, DCTN6, MRPS12, FARSA, HGS, NOB1, TRNT1, AC104534.3, U2AF1, TAF7, WEE1, ATP6AP1, CIT, PRPF38B,
DDB1, PRPF3, TMEM258, CDK7, MFN2, SGIP1-AS1, POLR3H, ATP6V0C, PSMB6, DPH1, PPA2, MAD2L2, GTF3C5, BTAF1, MRPS16, NUP85, ALYREF, EIF6, RPA1, DPAGT1, RRN3, SNRPD2, ATP6V1C1, LONP1, PRMT1,
PSMB7, AC144568.2, SLC4A7, PPWD1, FTSJ3, POP5, SGO1, CMPK1, MRPL38, ALG1, MASTL, SBDS, NDUFB5, ATP1A1, MRPL15, RIF1, PCF11, NUBP2, TPRKB, RAD21, RBM39, GSPT1, RP11-683L23.1, VDAC1, MRPL41,
SCFD1, TMEM208, DPH5, RPL4, AP2M1, DCTN3, ENY2, CENPM, PRPF8, RTEL1, DDX6, DAP3, PRELID3B, MRPL4, RCC1, RBBP6, SPRTN, MAU2, PSMC4, FDX2, SDHAF1, ILF3, METTL17, SAMM50, MRPS18B,
RAD51C, ZPR1, DNLZ, SLC35A1, CPSF1, TTC1, RPS5, PPP1R2, GEN1, NDUFS3, CLPX, GUK1, NDUFB4, TFRC, WDR7, PCYT1A, FLI1, WDHD1, PIAS4, BUD31, UFL1, SRP19, LUC7L3, DDX23, COPG1,
PSMD1, CASC3, SLC25A32, MTREX, MRPL17, CDC6, IPO11, GABPB1, RPP21, PSMD11, CIAO2B, PPP1R11, TPT1, COQ2, MAGT1, CARS1, IMP3, RPL38, WDR59, PFDN6, GFM2, RPA3, MYH9, SF3A1, RNASEH2A,
SNAPC1, TOMM70, CENPN, PRPF38A, ATP5PB, DYNLRB1, AL049829.1, ACACA, PPCS, UQCRQ, SNAPC4, MRPS28, PPAN, MYB, GATB, MFAP1, PCID2, FANCL, OXSM, FECH, FARS2, RBM25, NAPA, HSD17B12, NCAPD2,
RAB10, PSTK, NIP7, PDCD2, XPO1, PPP1R7, CDCA8, MRPL51, DNAJC3, CDK11B, PDCL, FBXL5, ITGA6, SNAPC5, NUBP1, QRSL1, AP2S1, CDC73, UMPS, POLR1C, TRIAP1, NBPF14, PMPCA, RPL21, AL136115.1,
NEDD1, AC092964.1, HINFP, HNRNPC, GPN3, GLS, GINS3, EXOSC6, TRIM28, OIP5, NUCLEOLIN, ACTB, NDOR1, CENPK, MRPL36, AQR, MRE11, LSM5, TMED10, USP7, SNRPA, DR1, RBBP4, POLR1E, TRMT61A,
RCC1L, COX15, RSL1D1, GPN1, USP17L29, METTL16, RICTOR, UBTF, AL050302.1, SEC61A1, PSMC3, ABCB7, NDUFAF8, PRMT5, CCNK, COX11, TKT, MRPL44, RNASEH1, UQCRC1, ELAC2, TRRAP, DPH2, H2AZ1, SLC20A1,
COPS4, CINP, SAR1A, PSMC2, PRKDC, ZNHIT3, TRMT112, AFG2A, CFL1, ATR, RPLP2, RRM2, PPP1R15B, SRSF2, MDN1, ANAPC2, MRPS26, AC026407.1, CDK9, HMGB1, RBM22, SOD2, DLD, CSNK2B, MRPL39,
AL445665.1, FANCM, COPS6, NOP14, RFK, DNAJC2, ACTR5, ARPC3, RPS7, PIK3C3, ATP5MG, SLC25A51, SEH1L, ARID1A, NDUFA6, UBE2T, AC003102.1, TRUB2, USP8, SRP9, NDUFAB1, SKA1, LSM6, SNRNP40, ALAD,
CTR9, HEATR1, WDR55, PSMD6, PGGT1B, EIF2A, CTU1, PTP4A2, VPS13D, SNAPC2, AK2, ARMC7, VPS26A, RPL27, TXNRD1, MCM2, NAA38, PARS2, MRPS2, ORC1, ATP5F1C, SRSF1, EIF5, ECD, WDR12,
PAM16, DNAJC24, BCS1L, PDPK1, CHAF1B, TCOF1, CENPH, SF1, PDAP1, EIF4A3, KIF4A, HIGD2A, COX17, RP11-598P20.5, AC061975.10, EIF2B3, AL354718.1, NEDD8-MDP1, POLD2, MRPL24, RPS9, HEATR3, WDR77, AURKA, GART,
LDLR, CTDNEP1, CNOT4, NDUFS2, GTF2H4, UTP23, TUBGCP4, PDRG1, PDK1, MRPL22, DIS3, CNOT3, VPS37A, AC024592.12, MED24, FOXRED1, MTCH2, SNF8, ZMAT2, H2BC9, SRPRA, NUDCD3, UXT, SCO2, COX6C,
SAE1, GFPT1, TBP, MRPL47, QARS1, NDUFB3, SLC25A10, MOB4, HYPK, SLU7, LETM1, ATP6V1E1, MRPS7, ARF4, RPS20, MICOS10, SAP18, COPB2, SSBP1, DPH6, NAA25, COPA, ACTR6, UTP15, THOC2,
PITRM1, DAZAP1, MCL1, IARS2, DCAF1, MRM2, RBM8A, NAMPT, IPO9, PSMG3, POLR2J2, POLR2G, MRPS30, EFTUD2, DDX42, MRPS22, CDT1, RP11-108K14.8, RMI2, H2AC20, HCCS, DCTN5, PDSS1, PSMB4, NCBP1,
ACIN1, UQCC1, WDR75, ICMT, LARS1, WNK1, FDX1, GTF2A2, MED16, NAA50, WDR46, MCMBP, PHAX, KDM2A, HIRA, SRSF7, LIPT2, RPS14, AMD1, DHX33, COQ7, CHMP6, UTP4, SLC25A3, TOMM40,
DDX54, NOLC1, ARPC4-TTLL3, MRTO4, PCBP2, CHMP2A, GNPNAT1, NPIPB5, MRPL45, PPP1R8, YME1L1, TELO2, PYROXD1, WDR43, RPSA2, NUS1, ADAT2, GCLC, TMX2, NDUFAF6, BUD23, RFC3, NCBP2, UTP20, MPDU1,
RPUSD4, THOC7, NDUFA8, WRAP53, RP11-894J14.5, GPX4, AC102948.2, RPL24, EXOC3, DHX8, TIMM23, COX10, RARS2, GINS4, CHORDC1, SMG1, MARS2, EIF2S1, CPSF2, FABP5, H2BC6, KAT8, SRP68, AC093157.1, PRPF6,
RABGGTA, KIF15, VPS28, BOLA3, MRPS6, CCNH, RAE1, MSTO1, ANAPC15, NEK2, POT1, MIR3654, NAE1, INTS5, GTF2E1, PMM2, CARM1, POLRMT, WDR25, UQCRFS1, AC006967.1, NDUFA9, DDX28, KNTC1, UPF1,
NUP214, AAAS, RPL36A-HNRNPH2, SETDB1, RPL7L1, CWC15, NOL6, COX20, COPZ1, MTO1, GTF2B, TEDC1, MRPL20, G6PD, KRR1, GDI2, CLP1, SMC3, RPL30, EIF4A1, CFAP20, TIMM13, NDUFC1, NSL1, UBE2A,
CBX3, NSA2, MBTPS2, NARS2, USP36, MCAT, NFU1, SCO1, KTI12, SSRP1, RP11-162A12.2, DNAJC9, ACAD9, UBXN7, RPL7A, NPIPB7, GRPEL1, PNO1, NOC3L, CTU2, ZBTB11, BUB1B, CYC1, RPL5, CLTC,
TANGO6, SCAP, YIPF5, UTP6, STT3B, ATP5MF-PTCD1, NRF1, AC092964.2, CHMP5, GTF3C1, TOMM22, DSCC1, NOA1, FH, KATNB1, GRSF1, SCAF4, NCAPH2, RPS15A, PIK3R5, PTPN23, USP17L23, FCF1, MAPRE1, ZWINT,
TOP3A, SLC35B1, MTRF1L, USP9X, PICALM, POLR2I, SRPRB, RIOK1, EIF3F, ME2, ING3, GNB2, TUBGCP6, H2BC7, ATP6V1D, WDR70, NDUFAF1, ELP5, XRN2, SNRPB, NXF1, MRPL10, GET3, TEN1, IGLV4-60,
NAA35, ZBTB7A, BRF2, PSMB2, ANKRD11, RPL13, ELP2, RPL27A, HNRNPA2B1, NOL10, DDX19A, SUGT1, ANAPC5, TP53RK, MTHFD1, MRPL2, RPF2, MRPL49, THG1L, RP11-571M6.15, CAPZB, FPGS, ELP4, RPS6, ELL,
YEATS4, NPIPA5, SPOUT1, ZNG1F, PPIAL4D, DIMT1, IREB2, POLR3E, ANAPC1, FANCI, RP11-481A20.11, FAF2, TTC27, NHP2, HTATSF1, DCTN2, BRD8, RABIF, SLC25A36, PPP2CA, PELO, NDC80, TARS1, UBE2M, TRAPPC8,
DDX47, NPAT, NELFCD, NOP56, PSMD4, XRCC2, MRPS23, SGF29, GOLGA6L4, MRPS15, ZC3H18, LRPPRC, NELFA, EIF3G, METTL3, COX5A, LINC01549, AC116407.2, RP11-347C12.1, MED11, TSFM, TROAP, WTAP, DARS2, REXO1L10P,
NDUFAF7, FANCA, SEPHS2, PFDN5, SLC35A2, SACM1L, POLR2F, UCHL5, AP000974.1, PISD, MTFMT, CLPP, ISCA2, RP11-287D1.3, MRPL42, RPS25, KAT5, SMG5, RP11-618P17.4, RP11-20I23.1, NUBPL, RFC4, AIRIM, EIF5AL1, HAUS2,
H2AX, PPIA, FAAP24, NPIPB4, PRIM2, NSMCE1, CTD-2006C1.10, AL669831.1, STK11, COPE, DPM1, PDS5A, MAPK6, ACTR3, RP11-585F1.10, KIF20A, CTD-3105H18.18, PAK1IP1, CCNF, GTPBP8, PRIM1, GNL2, RBM14-RBM4, CSTF3, RTCB,
DNAJC17, CENPA, VEZT, GTF3A, TBCC, LTO1, NOC4L, POLR1F, GCN1, CLASRP, CLCC1, AP001094.1, EIF2S3, NAA15, GAK, USPL1, RPP38, TXN, GATC, GET1, POLD3, PRELID1, NDUFB8, SKP1, CTNNBL1,
AC008132.13, GAB3, NPLOC4, TIMM8A, PRC1, ATP5MF, MTERF4, BUB1, GABPA, ERCC2, SNAP23, HSP90B1, HSPD1, VPS11, GNG5, SH3GL1, AC009065.1, HUWE1, ZW10, EIF5A, POP1, STX5, NSUN4, SDAD1, IGLV10-54,
POLE2, ZFC3H1, GMPS, RNF4, SNRPE, PGS1, DCPS, MRPS11, POLR3K, RMND1, DCAF13, MRPL52, CENPL, NGDN, MBTPS1, MCM3AP, SUCLA2, MRPL37, RP11-295P9.3, RTF2, E4F1, C1D, RPS3, TRMT10C, RTN4IP1,
CENPI, CNOT2, EIF1AD, ATP5F1EP2, EXOSC5, CSNK1A1, CEBPA, CBFB, IPO13, UGP2, NCAPH, GTF2F2, COX4I1, NOL9, MRPL21, TRMT6, FANCG, CCNQ, TXNL4B, AC008132.1, PPIL1, EEF1E1-BLOC1S5, EIF4G1, PNPT1, RP11-458D21.5,
MRPL54, AL627171.2, RBM19, RPL28, NR2C2AP, RPN1, MTR, IGKV1-6, RP11-105C20.2, RPL23A, CRCP, GINS1, LILRB1-AS1, NIFK, SSB, WDR36, DKC1, TEX10, GBF1, SUPT4H1, COQ4, NUP58, AARS2, SKA3, MRPL27,
RAD50, RMI1, GNL3, EIF3CL, EIF2S2, ERCC3, MEPCE, TAF1C, AL161915.1, OLA1, RPL37A, XAB2, WDR33, BCAS2, DYNC1I2, SLC7A6OS, SNRPA1, ODR4, LSG1, TTK, ALG5, PSMA6, SRRD, POLG2, ANAPC13,
TAF6, CEPT1, UQCRC2, PET117, POLD1, RP1-309K20.6, CNOT1, COG4, NDC1, TMEM167A, ZWILCH, TFB1M, UBE2L3, METTL14, GPS1, ALG12, SMC6, H2BC18, STN1, BSG, ABHD11, RNH1, KIFBP, ERAL1, RPS15,
WDR83, RP11-512M8.5, LSM4, GOLGA6L1, UFD1, VHL, SLC31A1, SH2B1, AP000304.12, HAUS4, VPS13A, KANSL3, GGT2P, NUDC, METAP1D, NBPF15, GOSR2, ATP5PO, INTS2, TPR, FIP1L1, POP4, DNAJC19, PIK3CD, MED1,
PMF1-BGLAP, USP12, MPHOSPH10, MIMS1, CTC-260F20.3, DYNLL1, DCAF7, CHURC1-FNTB, EPRS1, ICE1, DHRSX, MMS19, MRPL16, TBCA, DELEC1, URB1, SF3B1, EIF4G2, LTV1, TSR2, NHEJ1, SLC25A22, ARPC2, COA3, PLRG1,
MLLT1, RANGAP1, SEC61B, NDUFC2, NOP10, EMG1, DDX51, NUP205, TIMELESS, RP11-467N20.5, DDX21, IGKV2D-29, CR769776.1, NDUFAF5, CEP97, MRPS18A, AURKAIP1, TMED2, MAD2L1BP, RARS1, BMS1, SPDL1, STOML2, DHX15, TRA2B,
NPIPB6, H2BC12, RPL14, H2AC19, MAF1, NVL, SCD, RP11-10A14.4, IGLV1-40, GRWD1, DYRK1A, DDX55, NBAS, FRG1BP, DUX4L7, UNC50, TRIM24, REEP4, CLUH, NUP35, NUP54, NUP153, NADK, CENPX, GNL3L,
ATXN10, CABIN1, PLAGL2, HAUS7, CHMP7, HSPA13, EXOSC7, FBL, SNUPN, YAE1, IK, BLM, MRPL35, MRPL3, STRAP, ANKRD49, PARG, UBR4, RNF113A, TEFM, FASTKD4, MRPS31, SEC63, AL355490.1, SUDS3,
TOP2A, LSM11, HMGN2, RBMX, PFDN2, RPRD1B, LUC7L2, KIN, AC092291.2, MRPS17, SDHC, ALG8, TIMM23B, CMTR1, STAG2, NELFB, ARF6, ILF2, ZRSR2, TIMM22, TOP1, DDA1, SRSF11, MRPL23, LIN52,
BMI1, AC008394.1, SPCS2, DLST, ESS2, KRI1, HAT1, TNPO3, SKIC8, SMS, EXOC5, EIF3J, HSF1, AHCTF1, MRPS10, WIPI2, TUBE1, VMP1, ZNF207, TRAPPC5, VPS16, ARIH1, EMC1, MMS22L, MED8,
SRP14, CNOT9, TSEN2, HAUS1, PPIAL4G, GOLGA6L19, CHCHD1, EXOSC4, PSMD14, H3-3A, ZNF830, EMC3, UTP18, ANAPC10, FANCC, H2BC11, SNW1, BRD4, ATAD1, CENATAC, RP11-298I3.5, NUP88, ZNG1C, ATMIN, RP11-343C2.12,
RNF40, CGB3, XPO5, PSMD8, SEC61G, SDHD, EMC7, SNRNP35, ZCRB1, SDE2, SMARCA5, SS18, MRPL28, AFG2B, RRP1, MRRF, MTRFR, IGHV3-7, NUDCD1, CCDC47, CIAPIN1, MRPS18C, NOP16, NPEPPS, KDM8,
PSMD3, EXOC7, AKT2, CUL2, HNRNPM, DCTN4, MRPS14, H3C15, Z97053.1, NMD3, BAG6, RPAIN, H2AC14, COX6B1, GTF2H2, DOLK, TIMM44, MRPS24, MOGS, MTERF3, MRGBP, TRIT1, HIGD1A, CTC1, NMNAT1,
SHQ1, ALG14, AKT1, NGLY1, ISY1-RAB43, SMARCE1, NDUFAF2, RIOK2, YRDC, NUMA1, NSMCE3, MRPS9, GTPBP3, MIOS, UBAP1, CCNL2, BYSL, TUBA1B, CSTF1, TRAPPC13, ISCU, TRIM37, RPL22, USP19, PEX12,
PMVK, ERCC4, NBN, TIMM9, SART1, CIP2A, BRD9, SPI1, CHD8, RHEB, NCAPD3, EXOSC3, RACGAP1, TBCE, CYB5B, POLR1H, RNASEH2C, MRPL11, AP2A1, UBE2NL, UQCC3, LRR1, GARS1, VARS2, MRPL46,
NDUFB11, MED22, RP11-234B24.6, DHRS4-AS1, TIPRL, PGLS, RPL10, RTRAF, LAGE3, RAB35, COXFA4, EIF4E2, VMA12, TIMM50, ECT2, NCLN, TAF6L, CEP55, CEP57, TACC3, COP1, IGKV1-39, SAP30BP, VPS18, NPIPB15,
TRNAU1AP, SBNO1, FBXO11, IDI1, DCTD, PDCD5, LA16C-431H6.6, INPP5D, SRRT, TTC4, EMC6, PHIP, NOM1, POLR1D, PPP4R3A, PRPF39, NADK2, NUP43, FANCE, DHX38, VPS39, SFSWAP, DDX3X, CDS2, GOLGA6B,
IGHV3OR16-9, OTUB1, ISCA1, GAR1, RNF168, DNAJA1, BPTF, LIPT1, ATAD3A, SERPINB1, MTBP, GEMIN8, C19orf53, RPP14, TRPM7, TIMM29, SPOP, RBM33, YTHDF2, ATP6AP2, DUX4L4, POLR3B, AC011475.1, WSB1, AC112205.1,
C9orf78, KCMF1, NUP93, MTG2, DNAJC8, 100996488, RBBP8, RPS24, PFKP, PSMD7, H2BC21, HNRNPL, NACA, DLX2, THOC3, AIFM1, TFAM, MED20, DDX18, REV3L, PDIA6, ORC3, IPO7, RANBP2, CAMLG,
UFSP2, UBE2N, C1QBP, CHMP4B, NRDC, EMC2, IMMT, INTS8, CTD-3214H19.16, TINF2, THAP11, CPSF6, ACTR8, TUBA1A, IGKV1-9, KDM6A, RFT1, AC135983.2, NPIPB3, MAPKAPK5, FOXD4L5, BORA, ESF1, EIF2B1, RP11-81K2.1,
NPIPA8, RIC8A, SASS6, RMP64, RP13-512J5.1, GEMIN6, KCTD10, AL590452.1, TRAPPC11, GTF2H3, POLR3F, STEEP1, NCAPG, SUPT5H, YBX1, NAA30, MAX, MTG1, EEF1G, URI1, ALG9, BOD1L1, GNG5B, MNT, DCTN1,
COQ5, DLGAP5, SSU72, INTS13, MRPL48, UBE2J1, TAF3, TAF10, MBNL1, H2BC10, COX18, AC008964.1, ERN1, PRAMEF5, SMARCD2, DDOST, HMGCR, SEC62, COX8A, TRMT1, THRA, CCNA2, ZFR, TRIR, RPRD2,
EXOC8, TAF1B, LINC01098, RP11-408E5.4, DDX59, RAD1, ATM, SKP2, BCLAF1, CERS2, ARID2, RAB7A, DDI2, NIPBL, STEAP3, 729574, ERCC6L, GLE1, RP11-345J4.3, GLRX5, RRS1, H3C8, CUL1, EXOSC8, IGKV2-24,
MED4, NUP98, ZNF622, CTD-2561J22.3, GOLGA6A, KPNA2, SLMAP, DLX1, DNAJC5, DET1, SLC39A7, NPIPB11, DDX27, DNAAF10, CUL3, MTIF2, GTF3C4, INTS15, TMEM41B, EXOSC10, GADD45GIP1, DHX30, ZNF598, SRCAP, DDX1,
NFYC, MED6, PEX10, REXO1L1P, MRM3, FRG1, ZMAT5, CENPT, RBX1, PAXIP1, CORO1A, EDC4, XRN1, GOLGA6L9, NSMCE4A, PACS2, KHSRP, FAM25A, IKZF1, NDUFV2, 100133301, KDM5C, TAF11, MRPS5, UTP25,
COPS3, ZBTB35, FKSG63, API5, ITGB3BP, COA6, CAPRIN1, RPS27, AP001885.1, NKTR, RRP12, MAD1L1, COG3, ALG6, AIP, COQ10B, SLC33A1, FBXL19, BET1, NAA20, H4C15, SNAPC3, ZMYND8, FTO, PAF1,
ALG11, NAT10, DDX41, COX19, CTD-2369P2.10, NAPG, HAUS8, IGLV3-12, HNRNPD, DEGS1, PRKCSH, CTB-134H23.2, PFKFB3, REXO2, UTP3, TTI2, RPAP2, TFB2M, CCDC144A, DDX20, H2AC6, RPA2, VKORC1L1, ACSL1, WDR20,
DBR1, FANCB, ATP6V0E1, WASHC5, TSEN34, DDX11, FAM50A, STX18, RP4-559A3.7, TUBB2A, METTL5, RAD17, MTIF3, EIF3K, ABT1, HASPIN, UQCRB, LRP8, BIRC2, THOC6, ATP6V1H, AC008267.1, PSMG2, CWC22, IFITM3,
RRP9, NBPF11, AL162424.1, TXN2, VBP1, KMT2D, ZNHIT1, TMA7, MED10, CTD-3222D19.2, PPP1CC, RPUSD3, NPIPA1, MRPL50, ATP5MJ, PPIE, USP37, RBM28, UBE2F, LAMTOR2, TAF5, AC126614.1, HOXA13, CENPC, SLC52A2,
CSNK2A1, SPDYE2B, KIF14, USP17L2, FIBP, AFG3L2, SUV39H1, PPIH, TRIP13, SSX2, SMARCAD1, KMT5A, RBM17, SNRNP48, OPA1, TMEM205, DENR, RP11-1407O15.2, CAB39, PWP1, CDK5RAP3, POM121, UBA3, H2AC12, MTPAP,
ARMC5, EFL1, SNRNP27, COX5B, AUP1, TICRR, IGKV1-12, MYBBP1A, OTUD5, USE1, DDX24, MRPL40, RNASEK, AL627309.1, AZIN1, SLC3A2, TUBB4B, TBL1XR1, UBA6, PIN4, BRF1, MDC1, NFATC2IP, NSMCE2, SRRM1,
CWC27, POP7, DRG1, SLC25A12, OXA1L, MED25, SRSF10, PAXBP1, ELOF1, STT3A, SLC38A2, MRPL9, FMC1-LUC7L2, HJURP, GEMIN2, CBLL1, C6orf136, YY1, SEM1, TAF1D, RBBP5, ZCCHC9, ARFRP1, GLRX3, ORC5,
IGHV1OR15-9, NOSIP, RASA4, FBXO42, GANAB, VPS53, MED21, USP1, AC114546.1
